Set: CPC006 SW620 6H-ct-200783-10.0
Species: Homo sapiens
Database: Enrichr library LINCS L1000 Chem Pert
Set type: genes differentially expressed after treatment with a drug or compound
Resource: https://clue.io/

Up-regulated or higher (57):
- AASS (aminoadipate-semialdehyde synthase)
- ACO2 (aconitase 2)
- ANGEL2 (angel homolog 2)
- BCL10 (BCL10 immune signaling adaptor)
- BPESC1 (blepharophimosis, epicanthus inversus and ptosis candidate 1)
- CD8B (CD8 subunit beta)
- CXCR3 (C-X-C motif chemokine receptor 3)
- DICER1 (dicer 1, ribonuclease III)
- DKK3 (dickkopf Wnt signaling pathway inhibitor 3)
- DMAC2 (distal membrane arm assembly component 2)
- DNAH3 (dynein axonemal heavy chain 3)
- EIF4ENIF1 (eukaryotic translation initiation factor 4E nuclear import factor 1)
- ENTREP3 (endosomal transmembrane epsin interactor 3)
- ERG (ETS transcription factor ERG)
- ERLIN1 (ER lipid raft associated 1)
- GRID2 (glutamate ionotropic receptor delta type subunit 2)
- HNF4G (hepatocyte nuclear factor 4 gamma)
- HNRNPA3 (heterogeneous nuclear ribonucleoprotein A3)
- HSP90B1 (heat shock protein 90 beta family member 1)
- IDUA (alpha-L-iduronidase)
- LILRB3 (leukocyte immunoglobulin like receptor B3)
- LIMK1 (LIM domain kinase 1)
- MARS1 (methionyl-tRNA synthetase 1)
- NPHP4 (nephrocystin 4)
- NPHS1 (NPHS1 adhesion molecule, nephrin)
- NR2E3 (nuclear receptor subfamily 2 group E member 3)
- PLSCR2 (phospholipid scramblase 2)
- PLXDC1 (plexin domain containing 1)
- PODXL (podocalyxin like)
- POLR1HASP (POLR1H antisense, pseudogene)
- PPP1R14B (protein phosphatase 1 regulatory inhibitor subunit 14B)
- PTK2B (protein tyrosine kinase 2 beta)
- RFX1 (regulatory factor X1)
- RNASEH2A (ribonuclease H2 subunit A)
- SLC29A1 (solute carrier family 29 member 1 (Augustine blood group))
- SLC30A10 (solute carrier family 30 member 10)
- SLC38A6 (solute carrier family 38 member 6)
- SLC38A7 (solute carrier family 38 member 7)
- SNCA (synuclein alpha)
- SPPL2B (signal peptide peptidase like 2B)
- SQLE (squalene epoxidase)
- SRPK3 (SRSF protein kinase 3)
- SYNGR3 (synaptogyrin 3)
- UBE2C (ubiquitin conjugating enzyme E2 C)
- WWC2 (WW and C2 domain containing 2)
- XBP1 (X-box binding protein 1)
- ZNF839 (zinc finger protein 839)
- ZNF84 (zinc finger protein 84)
- ZNF93 (zinc finger protein 93)
- ZNHIT1 (zinc finger HIT-type containing 1)
- ZNRF4 (zinc and ring finger 4)
- ZP2 (zona pellucida glycoprotein 2)
- ZRSR2 (zinc finger CCCH-type, RNA binding motif and serine/arginine rich 2)
- ZSCAN12 (zinc finger and SCAN domain containing 12)
- ZYX (zyxin)
- ZZEF1 (zinc finger ZZ-type and EF-hand domain containing 1)
- ZZZ3 (zinc finger ZZ-type containing 3)

Down-regulated or lower (25):
- CLASP2 (cytoplasmic linker associated protein 2)
- PIN1 (peptidylprolyl cis/trans isomerase, NIMA-interacting 1)
- DSN1 (DSN1 component of MIS12 kinetochore complex)
- IFT122 (intraflagellar transport 122)
- ZXDB (zinc finger X-linked duplicated B)
- NALF2 (NALCN channel auxiliary factor 2)
- ARL1 (ARF like GTPase 1)
- KRT31 (keratin 31)
- GRB10 (growth factor receptor bound protein 10)
- CILP (cartilage intermediate layer protein)
- DLEC1 (DLEC1 cilia and flagella associated protein)
- CD24 (CD24 molecule)
- CCDC25 (coiled-coil domain containing 25)
- AOX1 (aldehyde oxidase 1)
- NRCAM (neuronal cell adhesion molecule)
- BTD (biotinidase)
- CAPN9 (calpain 9)
- DLK2 (delta like non-canonical Notch ligand 2)
- CCDC33 (coiled-coil domain containing 33)
- ENPP1 (ectonucleotide pyrophosphatase/phosphodiesterase 1)
- ZXDC (ZXD family zinc finger C)
- CAPRIN1 (cell cycle associated protein 1)
- CDC14B (cell division cycle 14B)
- CCDC40 (coiled-coil domain 40 molecular ruler complex subunit)
- CAPRIN2 (caprin family member 2)
